Organism: Homo sapiens
Source: Enrichr library LINCS L1000 Chem Pert Consensus Sigs
Set type: genes differentially expressed after treatment with a drug or compound
Resource: https://maayanlab.cloud/sigcom-lincs/#/Download

Up-regulated or higher (243):
A1CF, ACSL5, ADAM28, ADD3, ADIRF, AFP, AHSG, AK4, AKR1C3, ALCAM, AMIGO2, ANKRD6, ANPEP, ANXA1, ANXA11, APOA1, APOB, APOL1, AQP3, ATP5MC2, BAZ1A, BHLHE41, BLNK, C3, CCNB1IP1,
CD200, CD59, CD99, CDC20, CDH2, CEBPB, CFB, CHN1, CLDN10, CNOT4, CNR1, COBL, COL9A3, COMT, CP, CREB3L2, CRIP2, CX3CL1, CXCL2, CYP4B1, DAD1, DAXX, DEFB1, DHRS2, DHRS9,
DIPK1A, DKK1, DLG5, DLK1, DNAJA3, DOK5, DRC9, EAPP, EEF1D, EIF2S3, EIF3D, ELF1, ELF5, EN1, ENPP2, EPS8, ERGIC3, EVL, EXOSC8, EYA2, FBXL12, FERMT2, FGF13, FGFR3, FGFR4,
FLNA, FMO5, FMR1, FOLR1, GABRP, GALNT12, GANAB, GATA2, GATM, GLUD1, GNAS, GPER1, GPM6A, GPX7, GRAMD2B, GRIA2, GSTA1, GTF3A, HAT1, HERC6, HIC2, HIRA, HIVEP2, HLF, HNMT,
HPGD, HSPA4, HSPA8, HSPH1, ICAM3, ID1, ID3, ID4, IDH2, IFI44, IFI44L, IFIH1, IFITM1, IFITM3, IFT25, IGFBP2, IL1R1, IMPDH2, IPCEF1, ISG15, ITGB1BP1, KCNJ15, KCNN4, KRT19, KRT23,
KRT5, KYNU, LGALS1, LGALS3, LITAF, LMO4, LRIF1, LTBP3, LTF, LY6E, MAGEA3, MAGEA6, MAL, MAMLD1, MAN1A1, MDK, METRN, MPZL2, MRPL40, MRPS16, MS4A3, MSLN, MT1F, MUC16, MX1,
MX2, MYBL1, NAB1, NCOA4, NDRG2, NOP53, NR3C1, NRN1, NT5E, NUPR1, NXT2, OAS2, OBSL1, PDAP1, PDGFC, PEA15, PEG3, PER2, PFKL, PLAAT4, PLBD1, PLEKHB1, PLK1, PMP22, PPIF,
PPM1H, PPOX, PPP1R3C, PRAME, PRKCA, PRKD3, PRMT1, PSCA, PSPC1, PTX3, PUF60, PURA, QPRT, RANBP1, RARRES1, RBMS1, RGCC, RIPK4, RNH1, ROPN1B, RPA3, RPL13, RPS5, RUBCNL, S100A10,
S100P, SCGB1D2, SCGB2A1, SCRG1, SDC2, SERPINA1, SERPINA3, SERPINA6, SERPINB5, SERPIND1, SERPINF1, SLC15A2, SLC24A3, SLC2A10, SLC39A4, SLC6A14, SOX9, SPATS2L, SPP1, ST6GALNAC2, STC1, TBC1D1, TCFL5, TENT5A, TF,
TFPI, TGFBI, TMEM243, TMT1A, TNFAIP2, TNFAIP3, TRIM29, TRPS1, UBE2S, UGT2B28, USP11, UXT, VTCN1, WNT5A, ZBTB5, ZNF274, ZNF512B, ZNF91

Down-regulated or lower (244):
CADM1, ATP1A2, CCN3, ARHGAP29, IGF2BP3, FUT1, IRS2, CXCL13, GAL, TACC2, MYL2, ZNF160, MTCL1, PDGFRL, PTPRZ1, PALLD, TNNC2, VAMP2, CNPY3, FBXO11, SLIT2, CILP, SUCLA2, CXCL14, AIM2,
MEOX2, UBR4, NUDT9, LRRC15, MRPS10, SYNPO, PEG10, KLHL41, NPY, F2RL1, FGD6, HSPB8, CYP17A1, MOXD1, IGHMBP2, PTGIS, PTHLH, LIMA1, BRIX1, IKZF1, TPM3, PXDN, EEF1E1, F2R, PLA2G2A,
TUBB2B, CD164, ACSL1, OLFM1, SPRR2B, STK38, TMEM176B, HMGCS1, MYBPC1, SPON2, NNMT, MYOM1, BMP2, IL13RA2, CD48, CALCA, ANK2, SFRP4, CNIH4, PAPSS2, DSG1, CIDEA, FIS1, AMPD1, SYBU,
CANT1, SLAMF1, CRCT1, KCNK3, PDPN, MGP, MERTK, AFF1, BPHL, POLR3G, SIX1, SCG2, ACOT9, TTN, EEF1A2, PROCR, MUC5B, GSTA4, RETREG1, RIT1, GSPT2, NDRG4, IDH1, NLRP2, STK10,
RHOB, TXNDC9, LSP1, TFF1, DSC1, PIAS3, NETO2, THBS4, APBB2, ITGA8, EXT1, DEGS1, SIRT3, SPINK2, PRKAR2B, EIF4G3, CD46, BEX1, RCAN2, MN1, CA12, FBN2, MAOA, PPM1B, MYO6,
TNIP1, BCAT2, PCNA, MICU2, IL7R, TTC39A, CTBP2, ELN, BPGM, PYGM, ITGAM, PLXNC1, TSPAN13, TNNI2, CD9, FBLN1, CD163, ALDH3A2, CCNB1, NVL, CD320, RGS5, CHGB, LAMB1, KRT31,
HSPB6, CACNA2D2, NCOR1, CCN1, PTS, MYBPC2, PFKM, FHL1, RBM47, EPB41L3, MTUS1, MYH1, MFAP2, PCCB, IPO13, GRSF1, RUFY2, CD93, CD86, CALB1, CKM, YME1L1, MYH10, TIMM17A, AEBP1,
CXCL9, PIEZO2, GAS7, CA3, TNNC1, FBXO28, LGALS3BP, RERE, KRT1, TRRAP, LYPLA1, NXN, ITGB1, MICAL2, DAPK1, MYLK, TRIO, MEST, APOLD1, CRMP1, SLAMF7, CYP21A2, PLEKHM1, USP48, MFAP4,
CHMP6, JCHAIN, CPB1, EAF2, COMP, EIF4E, E2F2, CCDC86, NOVA1, MEF2C, JAG1, STAB1, CDKN1A, ASPN, UCHL1, TRIB3, CDV3, CSRP3, MYH2, SPAG1, FGFR1, MREG, AKR7A3, IL32, SLC1A1,
HTRA1, SPRY1, TIGAR, GPRC5A, CD55, TERF1, HOXB6, GOLM1, SNAP25, CALML3, TNNI1, FBXL5, SLN, LGSN, PAEP, DLD, CCNB2, P3H2, FRS2

Gene set: DU-728
